# Genes Up-Regulated In Myotonic Dystrophy 2 Markers In Human Quadriceps Muscles GSE47968

Organism: Mus musculus
Source: Enrichr library HDSigDB Mouse 2021
Set type: gene signatures collected for Huntington's disease research
Resource: https://www.hdinhd.org/

Genes (885):
Dcaf7, Snx7, Ppp1r36, Zc3hc1, Exoc4, Ankrd10, Clstn2, Nup205, Sec24a, Nop2, Rnf8, Tbc1d16, Srp19, Itga9, Tcf7l1, Pitpnm1, Ppp1r1b, Btn2a2, Macf1, Arhgap42, Cdk5rap2, Psd2, Kank1, Sesn3, Strn,
Aak1, Xirp2, Phf23, Ets2, Afap1, Stom, Nf1, Kif2a, Fmr1, Pde11a, Fkbp14, Arhgap28, Zc3h7a, Ttll11, Ahnak, Gon4l, Tmem19, Ppp1r26, Xpo6, Kif13a, Akap9, Ppargc1b, Kmt2c, Bloc1s4, Pram1,
Bex3, Ttll5, Pde4c, Rwdd3, Srcap, Ltbp4, Rps3, Spata18, Mib1, Axl, Mbd1, Cct5, Haghl, Ccdc8, Chek1, Bbx, Atp13a3, Scpep1, Setmar, Chd3, Tmem212, Slc44a2, Osbpl6, Cldnd2, Epb41l3,
Ccna1, Klk1b3, Kdm5b, Kank2, Hmbox1, Ids, Epb41l5, Ep300, Usp7, Rnf144a, Cilp, Slc36a1, Mon2, Ubr5, Znhit6, Sgsm2, Ptprk, Xpo5, Ptgr1, Luc7l, Ppp1r12a, Adam33, Prss36, Gadd45a, Ruvbl1,
Kdm1b, Als2, Med1, Trafd1, Ppp6r2, Bin1, Htt, Pard6g, Chd1l, Arhgef12, Ncapd3, Dst, Cerkl, Hmcn2, Tent5a, Emc1, Arhgap9, Hectd4, Cry1, Tmem183a, Senp3, Gmeb1, Mapk1ip1l, Brd3, Pnrc2,
Ddx27, Tmem63a, Ldlrap1, Usp11, Lyl1, Abl1, Zfyve21, Lrrk2, Clasp2, Tgfb3, Polr2a, Srek1ip1, Ttc21a, Kdm4c, Prr14l, Epha4, Mga, Las1l, Csnk1a1, Trim32, Capn5, Agpat5, Ddx41, Ift20, Best3,
Eda2r, Ablim1, Itsn1, Ncstn, Frem1, Dapk2, Edc4, Tpte, Mdm2, Zfp82, Col5a2, Slc7a6, Gnptab, Pde8b, Birc3, Mefv, Pde5a, Fzd5, Gcnt2, Musk, Pex5l, Ncbp1, Mier1, Sacm1l, Hivep1,
Slc2a13, Peg10, Nsd1, Txnl1, Dapk1, Kmt2b, Rcbtb1, Klhl2, Nckap5, Dnajc16, Pnck, Sec14l1, Cubn, Ccnb1, Herc1, Synrg, Vps41, Cavin3, Ube2h, Nrde2, Ube2q2, Actr3, Slc52a2, Actc1, Dennd1a,
Osbpl2, Itgb1, Wee2, Large1, Xpo1, Pde8a, Snrpn, Nid2, Arhgap22, Taok1, Thada, Zkscan5, Dhrs4, Map3k14, Hmgb3, Stk39, Fat1, Atxn2, Rasa1, Prkd1, Mafk, Efcab7, Ank3, Lpin3, Krt86,
Sptlc1, Glg1, Fzd6, Tcp11l1, Pde4b, Atp7a, Mrtfb, Yap1, Tstd1, Pik3r3, Picalm, Map4k4, Klc1, Tab3, Kcnt2, Angpt2, Ralgapa2, Mier3, Snx19, Smarca4, Rps6ka5, Zswim4, Galns, Reln, Usp54,
Col6a1, Mapk8ip3, Pcdhgc3, Macroh2a1, Krt83, Sf3b3, Cby1, Tmem253, Smarcc2, Lamb2, Prune2, Plxdc2, Mfsd2a, Rreb1, Kmt2e, Spag17, Popdc2, Ehmt1, Tro, Hsf1, Ap2b1, Cdc42ep3, Coro1c, Rock1, Tnik,
Ikbkg, Pkp4, Fzd1, Sipa1l2, Steap3, Vit, Acp2, Adamts1, Tnfrsf21, Ccdc80, Ccar1, Suz12, Odf2, Pmaip1, Mycbp, Pikfyve, Pcdha8, Col12a1, Fat4, Nup93, Cep95, Naa40, Pkig, Rnf167, Fam13a,
Myo1e, Rcbtb2, Ddah1, Gsk3b, B3glct, Sap130, Ncoa2, Camk2d, Sugp2, Myom1, Rap2a, Mturn, Galntl6, Msantd1, Nhsl1, Slc5a11, Osbpl8, Letmd1, Kif13b, Ccdc93, Mageb18, Col4a6, Gda, L3mbtl4, Diaph2,
Anxa2, Alms1, App, Tshz2, Srrm1, Proser1, Prickle2, Ctnnd1, Pcbp3, Tle4, Nectin2, Arhgap24, Selenon, Dna2, Setd5, Cfhr1, Nol4l, Trak1, Enpep, Cirbp, Hoxa3, Ddx24, Syne1, Pkd1, Bach2,
Tulp4, Asph, Map2k5, Tpx2, Agps, Cyren, Cobll1, Bms1, Sbf2, Piezo2, Hectd1, Hook2, Nwd1, Ckap2, Tppp2, Col19a1, Nav3, Ptprd, Celf1, Pdgfc, Lmf1, Aif1l, Rap1gds1, Spock2, Notch2,
Pi4ka, Stmn1, Hnrnpul1, Tcf7l2, Plekha6, Myh4, Aaas, Ankrd28, Helz, Phka1, Bnc2, Rps19, Phf21a, Tsc22d2, Chsy1, Dlx1, Tarbp2, Dlgap4, Cln8, Galnt7, Ptprf, Fut8, Elavl2, Pdlim5, Chd7,
Nisch, Mphosph10, Snx1, Chd6, Cyp26b1, Eml4, Btaf1, Ptk2b, Arhgef2, Abcd3, Tc2n, Klhl18, Melk, Raph1, Sec63, Bdp1, Ankrd27, Slc25a17, Col16a1, Nol12, Tom1l2, Negr1, Crispld1, Fndc3b, Fst,
Tmem47, Ptprb, Baz2a, Rufy3, Morn4, Poln, Ccdc12, Hdac6, Mrc2, Septin9, Tvp23b, Chd4, Ccdc14, Lamp1, Dtx4, Cdh10, Srgap2, Plekha2, Cdyl, Hsph1, Ncf1, Mrap, Rims1, Fancg, Mtmr10,
Tg, Tet1, Plce1, Dpep2, Madd, Ptpn21, Calcoco1, Pogz, Msto1, Jam3, Hecw2, Top1, Lcmt2, Fbxo5, Lama2, Gucy1b2, Pdcd11, Anapc1, Dyrk2, Klf5, Nab1, Naa16, Lmo7, Utp14a, Morn5,
Alox15, Jcad, Gtf2ird2, Nab2, Adnp2, Cbfa2t2, Ilf3, Setx, Dusp16, Susd4, Rfc5, Arpc5l, Hcfc2, Wdfy3, Sgsm3, Brwd3, Cand1, Plekha5, Rara, Sall2, Rnf31, Fsd1l, Golgb1, Agrp, Fdxr,
Ddx55, Daam1, Prss22, Vps37c, Cdr2, Chpf2, Plxna3, Lrrc8b, Tasor, Ptpn9, Ppp1r12b, Bach1, Lima1, Rbm47, Prkar1a, Pgr, Ttc28, Chd9, Ncam1, Cep135, Khnyn, Meg3, Dnmt1, Idh3g, Slc72a1,
Chrna1, Mtss1, Nadsyn1, Elp1, Oga, Cd63, Erbb3, Fam174b, Arpp21, Pou3f4, Prepl, Tnfrsf10b, Lbr, Setd3, Abi3bp, Prrc2b, Elavl1, Itga3, Secisbp2, Fcgrt, Arhgap20, Pard3, Tmem107, Efna3, Cab39l,
Marchf10, Rrbp1, Tmcc3, Cers5, Cpe, Btbd7, Terf2, Wdr19, Paf1, Dync1i2, Jade1, Pdlim3, Tmem39b, Myo6, Klhl12, Ccdc88a, Slc44a5, Slc7a11, Zmym2, Plpp5, Cnnm2, Pnpla3, Caprin2, Cdk12, Bace1,
Msi2, Nasp, Max, Synpo2, Gpkow, Cdc42bpb, Stk24, Mdc1, Tjap1, Ranbp2, Wdfy2, Ncor2, Hapln3, Tasor2, Fez2, Dync2h1, Ark2c, Cnrip1, Arfgap1, Gart, Sema3b, Sptan1, Zfp36l2, Chek2, Fzd8,
Hmgn1, Cfhr4, Lrrc46, Chgb, Zmym3, Obsl1, Itpr2, Inpp4b, Glrb, Ppp1r16b, Abcc2, Ggt1, Loxl4, Ddx42, Tbl1x, Fam107b, Ptcd3, Lrrc28, Hspg2, Vsx1, Ap5b1, B3gnt6, Hpgd, Nes, Srgap1,
Afap1l1, Desi2, Dbf4, Armcx4, Rnf122, Adamts9, Myo9a, Epb41l4b, Tbc1d4, Prkdc, Stx2, Bpi, Ercc6l2, Cdk13, Rad54l2, Jazf1, Trrap, Ptpn2, Mettl1, Tspan3, Lrch4, Tmem79, Rexo5, Svep1, Klhl13,
Vdac2, Ippk, Pde6h, Sohlh2, Heatr5b, Edil3, Phf8, Camk2g, Pfas, Cep350, Ppp2r5a, Mafg, Mbd5, Cntnap3, Ccl25, Tmem59, Sez6l, Mast2, Plekhb2, Mbnl2, Zrsr2-ps1, Mcm5, Rccd1, Cep128, Plekhg4,
Tnrc18, Lrp4, Gtf2i, Atp11b, Vmp1, Atp11a, Siglecl2, Aptx, Rgs2, Ofd1, Lrtm1, Map3k7cl, Nde1, Rrp8, Golga3, Pygl, Cbl, Acsf2, Ppp2r1b, Eola1, Clrn1, Tle6, Thoc2l, Ezh2, Lin9,
E2f3, Ubn1, Cbfb, Prdm2, Fbxo30, Pip5k1b, Fam227b, Septin3, Pyy, Spen, Gys2, Lcp2, Golga2, Tmc3, Snx15, Bcor, Rbms3, Tut7, Knstrn, Sytl2, Ankrd16, Zscan18, Nphp1, Tstd2, Pabpn1,
Cd27, Ppm1d, Anp32b, Hnrnpu, Gnas, Dclk1, Adcy6, Mcm6, Tmem50b, Bmper, Npc1, Mbnl1, Zc3h15, Dnaaf4, Chrna3, Myo15b, Tep1, Akt3, Paxip1, Bptf, Ube2j1, Iqgap1, Pcdha9, Celf2, Ctdsp1,
Nynrin, Scarb2, Hotairm1, Csmd3, Camsap2, Mri1, Mtr, Plekha7, Egfr, Cask, St8sia1, Pak5, Npnt, Adgrv1, Dzank1, Sympk, Katnal2, Nsd2, Stox1, Akap13, Atad2b, Mageb4, Sun1, Focad, Ino80d,
Pnn, Ankrd9, Pank2, Noxo1, Borcs8, Sec16a, Cebpb, Mmp16, Pold3, Schip1, Tcta, Kcnj16, Clip1, Ahdc1, Tmem200a, Vstm2l, Trub2, Reps2, Nog, Aldh1a2, Cacna1b, Rnf10, Agk, Sppl3, Tmem218,
Pafah1b1, Tgif2, Igfl3, Mark3, Gipc1, Dnah11, Cep290, Arrdc4, Arb2a, Flt3, Cpne8, Zfp36l1, Tbx6, Slit2, Cecr2, Cilk1, Nars2, Cep57, Ncapd2, Ltbp2, Bambi, Scfd1, Cald1, Nup188, Glt1d1,
Tmem101, Tgfb2, Pcnt, Ostn, Mfhas1, Dsel, Cdc42, Sin3a, Enox2, Lamc1, Mybph, Cdk4, Map4, Gpx2, Abi2, Col24a1, Mrps7, Nbeal1, F11, Ssb, Plau, Sh3bp1, Mef2a, Smarcc1, Ncoa6,
Egr1, Taf1, Pnisr, Ociad1, Fggy, Zhx2, Snx14, Csn2, Hspd1, Cdkn1a, Runx1, Parp4, Edem3, Nck2, Kansl1l, Myh8, Grk3, Lrrc24, Prodh2, Cabin1, Hinfp, Wdr86, Limch1, Rttn, Pah,
Jrk, Kynu, Polr3b, Fas, Krt81, Slc12a4, Fam184b, Sec61a2, Mycbp2, Hif1a

Study: GSE47968
